Organism: Homo sapiens
Source: Enrichr library LINCS L1000 Chem Pert
Set type: genes differentially expressed after treatment with a drug or compound
Resource: https://clue.io/

Up-regulated or higher (12):
SNHG20 INSL6 CCNH NOS2 HBB ING1 IL13RA1 TCF20 INF2 RNF19A MACF1 IFI44L

Down-regulated or lower (6):
- ARMH3 (armadillo like helical domain containing 3)
- B4GALT3 (beta-1,4-galactosyltransferase 3)
- CDK16 (cyclin dependent kinase 16)
- DCAF6 (DDB1 and CUL4 associated factor 6)
- LHX2 (LIM homeobox 2)
- TMCO1 (transmembrane and coiled-coil domains 1)

Set: CPC014 HCC515 6H-stock3s-10593-10.0
